Organism: Homo sapiens
Source: Harmonizome dataset LINCS L1000 CMAP CRISPR Knockout Consensus Signatures
Set type: gene perturbation
Association: gene-gene associations by differential expression of gene A following perturbation of gene B
Measurement: gene expression by L1000 assay

Increased expression (250):
XIC, PEG3, GABRP, SERPINA1, PLIN2, CRABP2, XPO7, TNFRSF10B, NID1, GAS1, BGN, HSPA1A, CXCL12, FBP1, EIF5A, SFRP1, GALNT6, CHST15, MGLL, COL16A1, CX3CL1, ISLR, SCGB2A1, STXBP2, SCGB2A2,
PHLDA1, PLAT, CLEC11A, CEBPB, SCUBE2, DLK1, ALCAM, LAMP5, ADO, NCOA3, CHST2, PXDN, NAV2, OXTR, PBX3, TLR4, OAT, TFF1, SCGB1D2, GOLM1, KRT23, AZGP1, KRT14, CYP27B1, ASAP1,
DHCR24, LMO2, PDZK1IP1, LRP4, PTPRE, ROBO1, OGN, CA2, IGF1, KLK10, CX3CR1, EEF1A2, CASP7, CDKN1A, LGALS3BP, SCRIB, INSR, PLXNA1, PDLIM2, C7, GREB1, TPBG, PRKCA, TSPAN8, ANKRD11,
ARHGEF40, EGR2, ANO1, COL5A1, EIF6, RXYLT1, NFATC3, PITX3, GUCY2C, CLTB, AOC1, ALB, SGK1, CPT1A, ZDHHC6, AHNAK, CLIP2, SLIT2, IFIT3, CEACAM1, ELF5, RUNX1, GPD1L, KLK11, DDX21,
GSTP1, SOBP, C5AR1, ZYX, ALDH1A2, OLFM4, MTMR11, SLC6A14, INHBA, HSD11B2, LPIN2, MARCKSL1, FNDC3B, KRT15, ATP1A1, ELAPOR1, MT2A, ZCCHC24, FMO1, KRT8, KARS1, SH3BGRL3, HNMT, PELI1, CLIC5,
FABP1, MTUS1, ADAMTS5, DHRS2, COL14A1, CD93, GRAMD2B, SLC16A5, GRAMD1C, DACT1, NFIB, KRT18, ETV5, PDLIM4, DRAM1, COL3A1, TTC39A, VCL, RRAGA, BST2, CRABP1, ISG15, PFKFB3, BRD4, VNN1,
SLC25A37, PDIA3, TUBB6, SERPINA5, IL17RB, ZMAT3, COLEC11, FXYD3, DSP, SEMA5A, IRAK1, SLC26A3, MT1H, IMPDH2, SEC14L1, SCPEP1, ANXA6, PNPLA3, ACSL5, MKNK2, EHD1, GATAD2A, SOX9, NR2F2, JADE3,
RASA4, DKK1, TMC5, STAT3, U2AF1, GDF15, CYRIA, RBM41, PABPC4, CYB5R2, FABP4, AACS, PTGIS, DNAJB6, DNAJA3, NOP16, KIF13B, SERPINB5, ZNF512B, PIK3CD, UCP2, FGFR1, LY6E, IRAK3, SLC7A1,
PLBD1, TYMS, RABGGTB, MYH10, ARID4A, PWWP3A, ATP6V1H, AK4, HSPH1, ZDHHC7, PDGFRA, PIK3C2B, DDB2, CTSD, SPINK1, LAMB1, VPS28, ACTN4, PAH, IER2, GAREM1, SLC18A1, ACAA1, JMJD6, LOXL2,
PLAAT4, NPY1R, BAX, CTSA, SDC1, IFNGR2, HSD17B2, COL10A1, HK3, MSLN, NCF2, MT1E, HYAL1, RGS4, CPSF6, SRPX, GPR137B, SFRP4, EPCAM, EEF1D, TFF3, MYBPC1, CDV3, RBMS1, TMED9

Decreased expression (249):
MAP7, RPS4Y1, SSBP2, KDM5D, EIF1AY, TMEM14B, CADM1, CD48, PLA2G2A, AKR1C3, CLEC2B, ITM2A, TMEM47, RNASE1, CLU, CD99, NRN1, TSPAN13, TPSAB1, COG7, CNPY3, ALDH3A1, ITGAE, TXNDC9, TGFBI,
GLUL, DCLK1, S100A8, RPA3, CKS2, CD9, RPS5, UCHL1, NTS, CEL, CST7, CDKN3, ST18, ALDH1A1, COXFA4, LPAR6, ANGPT1, LMO3, CYB5A, SYNGR3, AKR1C1, IL13RA2, FAM30A, CPA3, LPAR1,
INSM1, HEBP2, PRDX4, TPD52L1, TMEM106B, PIR, PCP4, GTF2H5, GPX3, CD34, CD2, GFAP, BCL11A, GRIA2, DCK, ME1, CXCL13, HSPB1, RBX1, NIPSNAP2, PSMC6, COCH, CHAC1, MAD2L1, ARL6IP5,
HPGDS, MAOA, TSPAN6, ACOT13, RSL24D1, AKR1C2, HDDC2, COMMD10, PSMA6, KRT6A, MGST3, RGCC, RDX, PPP1R1A, PECR, PMP22, FABP6, MEF2C, S100A9, CD163, VSIG4, SPON1, SCGB1A1, FXYD1, NR0B1,
TENT5C, CD69, SKP1, RWDD1, CARMIL1, AQP4, PERP, NPY, APOC1, ASPH, PRUNE1, DDX3Y, AMD1, MS4A6A, SLC1A3, RIT1, GPM6A, PAX6, HPGD, CSRP3, TRAM1, DLEU1, CXCL9, CDK1, STAM,
RAMP1, H2BC12, ITGB3BP, ORC4, FUT9, S100B, ACKR1, CCNA2, ING3, DNAJB9, SLC14A1, NNMT, HOPX, GJA1, FBXO11, FIS1, UGCG, GTF2A2, CLDND1, DPM3, CENPU, SEMA3A, CD320, PPP1R3C, HSPA14,
TMEM126B, DES, GET1, EFHC2, HDAC9, EVI2A, CLEC3B, CYP4F11, NMB, ZIC1, SFTPD, TIMP3, NDUFS4, GCLC, HACD1, GUCY1B1, CKS1B, POP4, CD46, COL4A5, KRT13, COMMD3, TMEM14A, YME1L1, COL4A6,
RNF125, RBM7, CETN2, FABP5, ALDH3A2, MRPL42, NDUFB1, SAR1B, EMP1, SPA17, PSMA2, PLCB1, SCRG1, ATP5F1C, SPINK2, MAL, NXT1, TSPAN7, NDFIP1, DSE, RADX, CA9, RALB, NDUFB2, CAV2,
CAPZA2, RHOH, TFEC, TRMT2B, GPX1, CDH6, NSL1, CCDC59, BAG2, DDIT3, PEX2, RDH11, SNX3, MRPL48, FCGR2B, PTGDS, SNAP25, LOX, KDELR2, ANKRD49, ACOT9, TFB2M, AKAP8, SPARCL1, SLC2A5,
TNC, BTF3P11, PDCD10, PSMD10, SNRPG, PAN2, P4HTM, AGT, PPP2R3C, FAM107A, SELENOP, MIR124-1HG, HBS1L, PADI3, HBD, MMP10, TMEM231, SELENOF, FCMR, SPRR3, METTL5, GNG10, ARHGAP15, MREG

Gene list: FECH
ferrochelatase. The protein encoded by this gene is localized to the mitochondrion, where it catalyzes the insertion of the ferrous form of iron into protoporphyrin IX in the heme synthesis pathway. Mutations in this gene are associated with erythropoietic protoporphyria. Two transcript variants encoding different isoforms have been found for this gene. A pseudogene of this gene is found on chromosome 3.[provided by RefSeq, May 2010] (NCBI Entrez Gene Database, 2235)
Link: https://ncbi.nlm.nih.gov/gene/2235
